# LJP006 HT29 24H-mitoxantrone-3.33

Organism: Homo sapiens
Source: Enrichr library LINCS L1000 Chem Pert
Set type: genes differentially expressed after treatment with a drug or compound
Resource: https://clue.io/

Up-regulated or higher (167):
ABCC5 ACAA1 ADGRG2 ALDOC AQP3 ARHGAP29 ATF3 ATG2A ATP1B3 BAMBI BMP7 BNIP3L BRD2 CALCOCO1 CASP7 CCL18 CCN2 CCNE2 CD163 CD59 CDH11 CDKN1A CES1 CHMP1B CITED2
CLU CMAHP COXFA4L2 CRIP1 CRY1 CTNNAL1 CTR9 CTSL CXCL13 CXCR4 CYB5R2 CYBA CYFIP2 CYP1B1 DDB2 DDX3Y DECR1 DERL1 DNAJB9 DSP DUSP1 DYNLT3 EIF1AY ENO2 EPM2AIP1
FAM117A FOXO4 FUCA1 FZD6 FZD7 GADD45B GLRX GLUL GNAS GOLGA8A GPX3 H1-2 H2AC11 H2BC12 H2BC12L H2BC5 H2BC8 H3C10 H4C8 HERC5 HEXIM1 HEY1 HLA-DQA1 HLA-DQB1 HLA-F
HOXA5 HSPA1A HSPH1 HTATIP2 ID2 IDS IER5 IFITM1 IFT25 IGFBP4 IL6 IRF7 IRS2 ISG20 KLHL24 KRT17 KRT7 LBH MAF MAFB MAGEA12 MAGEA3 MAGEA6 MAP1LC3B MARCO
MBD4 MCOLN1 MICB MMP12 MS4A4A MTSS1 MXI1 NDRG1 NEU1 NPC2 P4HA1 P4HA2 PDCD6 PDHX PHF1 PIK3R3 PINK1 PLA2G15 PLCG2 PLIN2 PLK2 PMEL PRSS23 PSMB8 PSMB9
RAE1 RAP2A RARRES1 RNF103 RNMT RPS4Y1 RRAGD RUNX3 SAT1 SDCBP SECISBP2L SELENOP SEPHS2 SFN SLC1A1 SLC25A4 SLC67A1 SNAI2 SPAG4 STC1 STXBP2 TAP1 TFAP2C THBS1 TIGAR
TKTL1 TMEM45A TPP1 TRAM1 TSPAN3 TSPAN4 TSPYL2 TSPYL5 TUFT1 TXNIP UBE2A UBE3B UCP2 VAT1 WDR45 WFDC2 YPEL5

Down-regulated or lower (150):
- ABCE1 (ATP binding cassette subfamily E member 1)
- ABLIM1 (actin binding LIM protein 1)
- ACACA (acetyl-CoA carboxylase alpha)
- ACP3 (acid phosphatase 3)
- ACTN1 (actinin alpha 1)
- AHNAK (AHNAK nucleoprotein)
- AKR1B10 (aldo-keto reductase family 1 member B10)
- AKR1C3 (aldo-keto reductase family 1 member C3)
- ALDH18A1 (aldehyde dehydrogenase 18 family member A1)
- AMMECR1 (AMMECR nuclear protein 1)
- ANGPT1 (angiopoietin 1)
- ANP32A (acidic nuclear phosphoprotein 32 family member A)
- ANXA1 (annexin A1)
- ANXA3 (annexin A3)
- AP2B1 (adaptor related protein complex 2 subunit beta 1)
- AQP1 (aquaporin 1 (Colton blood group))
- ASCC3 (activating signal cointegrator 1 complex subunit 3)
- ASNS (asparagine synthetase (glutamine-hydrolyzing))
- AUTS2 (activator of transcription and developmental regulator AUTS2)
- C1QBP (complement C1q binding protein)
- CA1 (carbonic anhydrase 1)
- CA2 (carbonic anhydrase 2)
- CBS (cystathionine beta-synthase)
- CCNA2 (cyclin A2)
- CCNF (cyclin F)
- CDC42 (cell division cycle 42)
- CDH1 (cadherin 1)
- CENPF (centromere protein F)
- CFD (complement factor D)
- CHEK2 (checkpoint kinase 2)
- CLC (Charcot-Leyden crystal galectin)
- COBLL1 (cordon-bleu WH2 repeat protein like 1)
- COG5 (component of oligomeric golgi complex 5)
- COL1A2 (collagen type I alpha 2 chain)
- CTSE (cathepsin E)
- CYP3A5 (cytochrome P450 family 3 subfamily A member 5)
- DDX21 (DExD-box helicase 21)
- DEFA4 (defensin alpha 4)
- DLK1 (delta like non-canonical Notch ligand 1)
- EGFR (epidermal growth factor receptor)
- EIF1AX (eukaryotic translation initiation factor 1A X-linked)
- ELANE (elastase, neutrophil expressed)
- ENO1 (enolase 1)
- EPRS1 (glutamyl-prolyl-tRNA synthetase 1)
- ERH (ERH mRNA splicing and mitosis factor)
- ERLIN1 (ER lipid raft associated 1)
- ESR1 (estrogen receptor 1)
- FERMT1 (FERM domain containing kindlin 1)
- FUT8 (fucosyltransferase 8)
- GALNT7 (polypeptide N-acetylgalactosaminyltransferase 7)
- GJA1 (gap junction protein alpha 1)
- GLIPR1 (GLI pathogenesis related 1)
- GNAQ (G protein subunit alpha q)
- GOLM1 (golgi membrane protein 1)
- GPX2 (glutathione peroxidase 2)
- GUCY1A1 (guanylate cyclase 1 soluble subunit alpha 1)
- HBB (hemoglobin subunit beta)
- HBD (hemoglobin subunit delta)
- HEPH (hephaestin)
- HMBS (hydroxymethylbilane synthase)
- HMGCS2 (3-hydroxy-3-methylglutaryl-CoA synthase 2)
- HMOX2 (heme oxygenase 2)
- IARS1 (isoleucyl-tRNA synthetase 1)
- IFRD2 (interferon related developmental regulator 2)
- ITGA6 (integrin subunit alpha 6)
- ITM2A (integral membrane protein 2A)
- JCHAIN (joining chain of multimeric IgA and IgM)
- JPT2 (Jupiter microtubule associated homolog 2)
- LBR (lamin B receptor)
- LCN2 (lipocalin 2)
- LMNB1 (lamin B1)
- LOXL1 (lysyl oxidase like 1)
- LRRC17 (leucine rich repeat containing 17)
- LSM6 (LSM6 homolog, U6 small nuclear RNA and mRNA degradation associated)
- LSM7 (LSM7 homolog, U6 small nuclear RNA and mRNA degradation associated)
- LTF (lactotransferrin)
- LYZ (lysozyme)
- MAP3K5 (mitogen-activated protein kinase kinase kinase 5)
- MEX3D (mex-3 RNA binding family member D)
- MMP14 (matrix metallopeptidase 14)
- MRPL12 (mitochondrial ribosomal protein L12)
- MRPL24 (mitochondrial ribosomal protein L24)
- MTA1 (metastasis associated 1)
- MYC (MYC proto-oncogene, bHLH transcription factor)
- MYOF (myoferlin)
- NES (nestin)
- NME4 (NME/NM23 nucleoside diphosphate kinase 4)
- NPM3 (nucleophosmin/nucleoplasmin 3)
- NUP37 (nucleoporin 37)
- OLFM4 (olfactomedin 4)
- PAM (peptidylglycine alpha-amidating monooxygenase)
- PAX6 (paired box 6)
- PDAP1 (PDGFA associated protein 1)
- PLBD1 (phospholipase B domain containing 1)
- PMS1 (PMS1 homolog 1, mismatch repair system component)
- POLE2 (DNA polymerase epsilon 2, accessory subunit)
- PON2 (paraoxonase 2)
- PPA1 (inorganic pyrophosphatase 1)
- PPARG (peroxisome proliferator activated receptor gamma)
- PPP2R5E (protein phosphatase 2 regulatory subunit B'epsilon)
- PRMT1 (protein arginine methyltransferase 1)
- PSMG1 (proteasome assembly chaperone 1)
- PTGS2 (prostaglandin-endoperoxide synthase 2)
- PXDN (peroxidasin)
- PYCR1 (pyrroline-5-carboxylate reductase 1)
- RAB15 (RAB15, member RAS oncogene family)
- RAD23B (RAD23 nucleotide excision repair protein B)
- RCC1 (regulator of chromosome condensation 1)
- RIOX2 (ribosomal oxygenase 2)
- RNASE2 (ribonuclease A family member 2)
- RNASE3 (ribonuclease A family member 3)
- RPL22 (ribosomal protein L22)
- RPS5 (ribosomal protein S5)
- RTN1 (reticulon 1)
- S100A12 (S100 calcium binding protein A12)
- S100P (S100 calcium binding protein P)
- SCNN1A (sodium channel epithelial 1 subunit alpha)
- SERPINA1 (serpin family A member 1)
- SFRP1 (secreted frizzled related protein 1)
- SH3YL1 (SH3 and SYLF domain containing 1)
- SLC38A1 (solute carrier family 38 member 1)
- SLC7A1 (solute carrier family 7 member 1)
- SLPI (secretory leukocyte peptidase inhibitor)
- SMARCC1 (SWI/SNF related BAF chromatin remodeling complex subunit C1)
- SORD (sorbitol dehydrogenase)
- SORL1 (sortilin related receptor 1)
- SPARC (secreted protein acidic and cysteine rich)
- SPINK1 (serine peptidase inhibitor Kazal type 1)
- SRI (sorcin)
- SRP72 (signal recognition particle 72)
- STEAP1 (STEAP family member 1)
- SYNCRIP (synaptotagmin binding cytoplasmic RNA interacting protein)
- TAF15 (TATA-box binding protein associated factor 15)
- TAGLN2 (transgelin 2)
- TARBP1 (tRNA guanosine 2 -O-methyltransferase TARBP1)
- TCERG1 (transcription elongation regulator 1)
- TFF1 (trefoil factor 1)
- TKT (transketolase)
- TLR4 (toll like receptor 4)
- TM9SF3 (transmembrane 9 superfamily member 3)
- TMEM165 (transmembrane protein 165)
- TMEM47 (transmembrane protein 47)
- TNFSF4 (TNF superfamily member 4)
- TPM1 (tropomyosin 1)
- TSEN2 (tRNA splicing endonuclease subunit 2)
- U2AF1 (U2 small nuclear RNA auxiliary factor 1)
- UCK2 (uridine-cytidine kinase 2)
- VNN1 (vanin 1)
- XIST (X inactive specific transcript)
- YWHAH (tyrosine 3-monooxygenase/tryptophan 5-monooxygenase activation protein eta)
